PAR2 ACTIVATING PEPTIDE
Homo sapiens, PTMsigDB

Category: sites that change under a treatment, curated by PhosphoSitePlus

Proteins with sites that go up (3):
- MAPK1 (mitogen-activated protein kinase 1): T185 up; Y187 up; PMID 19543320, 23195225, 16467309
- MAPK14 (mitogen-activated protein kinase 14): T180 up; Y182 up; PMID 19543320, 23195225, 16467309
- MAPK3 (mitogen-activated protein kinase 3): T202 up; Y204 up; PMID 19543320, 23195225, 16467309
